Gene set: GSE210476 2 V 8 RUTAECARPINE HUMAN
Species: Homo sapiens
Database: Enrichr library RummaGEO DrugPerturbations 2025
Study: GSE210476
Set type: genes differentially expressed after treatment with a drug or compound
Resource: https://rummageo.com/

Up-regulated or higher (95):
MBLAC2 PDPK1 ARPIN-AP3S2 L3HYPDH LINGO3 FBXL20 FES COA4 RARG ZNF839 CDPF1 TFCP2 NPRL2 DHODH ALAD CBX5 PLPBP PAGR1 NIF3L1 COMMD3-BMI1 INPP4A ZNF18 KLHDC3 USP4 COPS7B
SLC26A6 IL16 TESMIN NR3C2 NPAT SGO2 CAMK2G ZMYM3 FAAP24 EEPD1 MAFB KAT6B SCAMP5 RNF166 MXD4 TSPEAR SLC46A1 ZFYVE19 ELAC1 MKNK1 ZNF799 ZKSCAN4 GDPD4 PIP4P2 OR1L8
JADE1 FAM53B UXT FAM13A ZNF512 CDK19 CCSAP ABHD6 PFKFB2 WAS FAM110A SLF2 ZNF641 UBR5 LRRC8C QARS1 INKA2 ZNF10 RCBTB2 CORO1B TDP1 OSBPL7 PCNT HMG20A FUT2
STON1 RASSF1 GIMAP1 ZNF652 CASD1 GRK2 APBB1IP NFATC3 SYS1 ZBED5 CEP192 NCAPD2 HPS3 RSAD1 ARHGAP19 FIRRM GDE1 KIAA1143 ZHX3 GREB1

Down-regulated or lower (158):
ABTB2, ACSL1, ADPRS, AFF4, AGPAT3, ANKIB1, ANKRD33B, ARCN1, ARL8B, ATP6V1G1, AZIN1, B4GALT1, B4GALT5, BATF3, BIRC3, BLOC1S3, CAPSL, CCL3, CCL4L2, CD274, CD44, CDK12, CDK17, CFAP161, CHMP5,
CLIC4, CNDP1, COQ10B, CSF3, CSNK1G1, CSRNP2, CYP21A2, DAXX, DCP1A, DENND5A, DERL1, DUSP12, DYNC1H1, ECPAS, EIF2AK2, EIF5AL1, ELF4, EXOC3L4, FAF2, FAM107B, FIBCD1, FUT4, FYCO1, FZD5, GAB2,
GCGR, GNA13, GNAI3, GNAZ, GNB1, GPR37, H4C15, HELZ2, HIVEP2, HKDC1, ICAM1, IER3, IFIT5, IL12B, IL23A, IRAK2, IREB2, KIF5B, KPNB1, KRR1, LARP4B, LCOR, LEF1, LIG4, LRRFIP2,
LYRM4, MARK3, MFSD2A, MIER3, MMGT1, MOB4, MT1A, MTHFD2, MUC19, MYO1G, N4BP1, NAPSA, NFAT5, NFIX, NFKB2, NIBAN1, NRAS, NSRP1, NSUN2, NSUN3, NUP153, P2RX7, PGAP1, PI4K2B, PIM3,
PITPNB, PLAGL2, POLR3D, PPP1R18, PPP2CA, PPP2CB, PRPF3, PSMA6, PTPN12, RAMP2, RAP1B, RASSF3, RBMXL1, REL, RELB, RICTOR, RNF19B, RUBCN, SBSN, SCYL2, SECISBP2L, SFT2D2, SGTB, SIK3, SLC11A2,
SLC2A6, SLC30A10, SLC8A2, SOCS3, SOD2, SRC, SRP19, ST3GAL4, STAT5A, STK17A, TAGAP, TARS1, TBATA, TBC1D9, TEAD2, TFG, THAP3, TICAM1, TLK2, TMEM41B, TNIP1, TRIM25, TRIP10, TSFM, TTC6,
TYW5, UBA6, USP12, VPS37A, WDFY1, XBP1, ZBTB38, ZC3H12A
